Silenced gene: SNX8
Species: Homo sapiens
Database: CM4AI KOLF21J CRISPRi Gene Perturbation Atlas, Harmonizome

Up-regulated genes (228):
A3GALT2, ABCA10, ABCA6, ABCB1, ABHD1, ABRA, ACACB, ACKR3, ACTR3B, ADAM29, ADGRF1, AGXT2, AHSP, ALPK2, ALX4, ANGPTL8, ANKRD33, APAF1, APLNR, ARHGEF12, ASCL2, ASIC3, ASTL, B3GNT8, B4GALT3,
BCAS3, BMP10, BTK, C2CD4A, C9orf57, CA5A, CALCA, CALHM3, CCDC152, CCDC163, CCNB3, CCNO, CCZ1B, CD34, CD36, CDK7, CFP, CHRD, CLCNKA, CLDN15, CLDN22, CNGB1, COX6C, CPO, CST1,
CST3, CYP2A13, DCAF12L2, DEDD, DEFB103A, DGKD, DHRS9, DMRTA2, DMTN, DPRX, DRC11L, DSG1, ECSCR, EEF1E1, EQTN, ERAS, ERBB4, ERP27, EXOC1L, FAAP24, FADS6, FAM167B, FASTKD1, FBXO47, FGD2,
FGF18, FOXP3, GALR3, GATA4, GATD1, GCKR, GCNA, GHRH, GJB1, GLRA3, GMCL2, GMNC, GNG13, GNG5B, GOLGA8O, GOLGA8T, GPR12, GPR149, GPR6, GPR85, GPRC5A, GRAP2, H2BC3, HAL, HAPSTR1,
HBG2, HBM, HIGD1C, HSD17B13, IFITM10, IFNK, IFT140, IGFL3, IL19, INHBB, INHBC, ITGB7, KCNK9, KIAA1210, KIF17, KLRK1, KRT40, LBHD2, LCN12, LDLRAD1, LIPH, LIPK, LOC124903233, LUZP2, MAGEE1,
MAPK14, ME2, MEPE, MFHAS1, MKRN3, MLIP, MLN, MRPL45, MS4A6E, MT1M, MUC13, MYO1A, NLRP13, NOTUM, NOX3, NRROS, OR2A1, OR2AJ1, OR2AT4, OR4D2, OR51M1, OR5A1, OR5V1, OXER1, PCDHA10,
PCDHB6, PDE6C, PDIA2, PDXP, PLA2G2C, PLTP, POF1B, PRDM1, PRICKLE4, PRKAR1B, PSORS1C1, PTHLH, PTK6, PURB, PXT1, PYGO1, RASAL3, RAX, RBL1, REELD1, REXO2, RHOJ, RNF150, RPL4, SCGN,
SERPINA5, SHARPIN, SHOX2, SIX1, SLAIN2, SLC22A24, SLC22A8, SLC35E1, SMIM31, SMN1, SORCS1, SOWAHA, SOX18, SP140, SPMAP2, SRPX2, SRRT, STX10, SYT15, TAL2, TAS1R1, TBC1D28, TBX20, TBX5, TBXA2R,
TDRP, TEX29, TEX48, TEX53, TGM3, THAP1, TLE1, TMEM97, TMLHE, TMOD4, TMPRSS6, TREX2, TSSK4, TTLL8, UBE2N, ULBP1, VAX2, VCL, VTCN1, VTN, VWA3B, WDR86, WFDC9, XCL2, YBX1,
ZNF208, ZNF503, ZNF789
